Organism: Homo sapiens
Source: BioGRID ORCS
Library: GECKO v2 (CRISPRn, knockout, Cas9)
Format: Pool, negative selection
Genes scored: 17627
Analysis: CERES
Hit criterion: Score.2 (FDR) < 0.05
Study: Aguirre AJ (2016), PMID 27260156

Hits (2100):
BUD31, RPS19, NOP16, CCNA2, PES1, RPL3, LONP1, PSMB5, DARS1, BRF1, AFG2A, UBE2I, GAPDH, SMU1, CTDP1, PRPF19, SNRPD1, KPNB1, POLR2C, POLR2D, IMP4, RPLP0, SF3B1, RPL34, POLR3A,
PTPMT1, HSPA8, RPL32, LSM2, ASH2L, RFC5, SFPQ, EIF3D, ATP6V0C, DTYMK, NOP58, RPL18, ISY1, MYC, RPL38, EIF2B2, RPS11, HNRNPU, RPL9, ALDOA, POLR1H, NELFB, RPL13A, NUTF2, CPSF2,
DDX21, MARS2, RPS18, PLK1, SF1, RAN, DHX15, HAUS3, RPL37A, CCT4, WDR33, CDC23, RPL23, RBM39, RACK1, WDR82, PCNA, DHDDS, PAK1IP1, UBL5, SNRPC, HARS1, PSMB4, CHMP2A, PRPF38B,
DDX41, FBL, CCT8, RMP64, POLR3H, MRPL18, ECD, VPS28, TRMT5, TCP1, LSM7, POLR2E, CLEC18C, PSMA6, PSMB7, NLE1, CIAO1, XAB2, PMPCA, PSMB3, NFS1, PSMB1, NUP93, VPS25, RPL4,
RAD9A, RNPS1, CHEK1, PSMD14, POLE2, TICRR, GEMIN5, RPS5, BIRC5, RPS13, MAD2L1, RPL37, POLR2L, HINFP, SRSF3, AK6, CAD, NOP56, DCAF13, NOP2, AFM, PSMD12, RRP9, CDC45, TRAPPC8,
SPC24, NPAT, NDOR1, RPL31, EIF3I, POLR1E, RPL12, CDC16, CENPW, WDR74, INTS6, NAA30, RPS28, BARD1, MRPS21, LSM11, SF3B5, PFDN6, PPP1R10, ATP6V1B2, OSGEP, SPC25, CIAO2B, TSEN54, NCAPG,
NUCLEOLIN, FNTB, POLR1C, EIF2B5, GMPPB, RSL1D1, RTCB, SKP1, MAX, POLR1B, ERH, SPATA31A7, NUP153, RPL8, SNRPF, RBX1, TMA16, DBR1, PPP4C, DNM2, UTP18, HAUS1, ABT1, MED30, TOMM22,
CPSF3, SUPV3L1, ERCC3, RPL30, SART3, GAR1, LARS2, IARS1, RPS24, VARS1, CRCP, SSB, RFC3, UPF1, RPF2, RPL6, EIF6, HNRNPL, ECT2, GNB1L, GTF3C4, NUP85, SMC4, RPS20, PSMA5,
SMC6, ENO1, TSR1, RANGAP1, NUP35, DUT, RPL27A, KNL1, SCD, EIF3B, MRPS6, ISG20L2, PPIL1, RPS15A, HEATR1, RNMT, INTS8, CCT2, RFC4, DHX9, POLD2, GOLGA8N, RPS10, MFAP1, GFM1,
PHB2, ARIH1, PSMD1, AP2S1, WDR12, UBE2M, METTL1, MRPL57, SNRNP25, UFD1, CUL2, EIF2S1, GBGT1, WDR43, WDR59, VCP, SRSF7, TUBB, RANBP1, RPP38, U2AF1, RPL24, MDC1, NIFK, SYMPK,
HSPE1-MOB4, PPAN, CHAF1B, WDHD1, CDC20, PDRG1, RBM25, RRM2, TPI1, PABPN1, CARS2, RPLP2, SF3B4, TAF1B, POLR2K, RBBP4, RPL11, DDX10, WDR55, CENPE, URB1, DDX49, TUBGCP4, DONSON, SEC61A1,
CTU1, CTAGE8, COPB2, PELO, SMARCA5, RPL36, PRIM1, TAF8, PSMC4, EXOSC2, WDR3, RCC1, TINF2, NCBP1, RUVBL2, SNRPD3, TBL3, SRP54, ACSL3, ANAPC4, TRMT112, GINS4, HNRNPK, EXOSC10, PKMYT1,
PSMD8, CENPM, SNRPA1, SEH1L, PDCD2, NARS2, RPL7, SOD2, ELOB, METTL14, VMA22, ACO2, RIOK1, GTPBP4, VRK1, UNC50, IARS2, EMC6, SNU13, RPL19, NDC80, RUVBL1, YARS1, TNFRSF13C, RMP24,
AGAP6, GOSR2, TUBG1, NFYC, RBM17, SNW1, AASDHPPT, ACTL6A, ANAPC2, PSMD2, MDM2, RPL27, RRP36, RSL24D1, DAD1, COASY, TRAPPC1, ARL2, MCM3AP, MAK16, POLR3B, XPO5, CAPZB, NMD3, PSMA3,
CHMP7, RAE1, VMA12, ELP6, NOL6, RPL7A, MCM6, EFL1, DDX20, SNUPN, ZFP82, IPO9, HNRNPC, MED8, SRSF2, RBBP6, NRF1, BCAS2, DHX8, IPO13, BUB3, ARFRP1, NAA25, INTS9, MAPK1,
GTF3C3, LTV1, YY1, GPN3, SRSF1, MTOR, CDC7, NIP7, XRCC6, SBNO1, POLR3K, MRPL38, VPS4A, GFER, HSPA5, ARMC7, RPL35, IMP3, HYOU1, THAP1, PHB1, EIF5, STT3A, SSU72, HMGCS1,
NAA20, IDH3A, HJURP, NOB1, CDCA8, PSMC3, COPS4, GTF2A2, ACTR6, RPL15, U2AF2, SNRNP70, MED21, PDCD11, RBM14, HSCB, EIF2B4, PCF11, DROSHA, PTMA, SKA1, RPS14, NSMCE3, SUPT6H, NOM1,
PTPN23, PSMD7, LIN37, ALG2, SON, PRMT1, ATP5F1A, POLD3, SENP6, NEDD8, GLE1, RRAGA, RABGGTB, SNRNP40, HUS1, KAT8, RPS3, HNRNPH1, TONSL, RAD21, NSMCE1, GINS3, WDR18, PSMA7, EIF4E,
PRPF38A, EIF3A, MRPL39, UBA3, ORC1, MCM7, ROMO1, GRPEL1, NOP10, LARS1, ATP2A2, RARS2, WDR83, ZMAT5, RPS16, MCM5, RPA1, RPL13, EIF3J, ATP6V0D1, WDR75, SHQ1, MRPL53, ELP3, DHODH,
FARSA, EXOSC6, GNL2, DCTN5, PWP2, MRPL40, UBE2N, TBP, RPS29, WDR7, PFDN5, SOD1, TUBE1, HAUS4, UBE2D3, YKT6, DNLZ, BORA, UBR4, SDHD, FEN1, GTF3C1, TOP2A, TBC1D3F, COPA,
POLD1, COA7, NUS1, KANSL2, SMC2, BMS1, MRPL23, POLR3E, PSMC5, NOL12, PUF60, WDR70, NAE1, NVL, MRPL47, SNRNP27, RPA3, GINS1, RPAP2, PPP2CA, MRPL44, RPP14, PSMG4, PCBP2, RPA2,
STIP1, REV3L, DDX24, YARS2, GRWD1, SNAPC2, NPLOC4, AGAP5, VARS2, MIOS, UTP4, NHLRC2, LSM8, EIF4A3, RPP21, SCO2, POLR1F, ORC6, TUBB4B, SLC7A6OS, LRR1, VHL, RPL26, NUP54, CIAO3,
PRPF8, NRDE2, SRP9, NOL8, PRPF4, CSTF1, PSMC6, PGS1, GNL3, TBCC, CDIPT, SNRPG, EXOSC8, MRPS30, TFAM, SUPT16H, CABIN1, FPGS, AIRIM, PRPF6, H4C15, MRPL17, ELP1, RPL7L1, ELAVL1,
CMPK1, EMC1, TUT1, DDX27, SUDS3, KIF18A, VPS13D, FURIN, MTG1, PTPA, HYPK, TP53RK, MSTO1, HDAC3, ANAPC5, CEP97, PA2G4, NAA50, PRPF40A, CFAP298, TSEN34, SPDL1, MIS18A, KDSR, H3-3B,
TEDC1, WDR77, RPS21, POP5, TEFM, ATP5MF-PTCD1, DHFR, PHAX, FARSB, RPS12, UTP3, DMAP1, RPL35A, SRSF10, RPS8, NELFCD, TPX2, CCT5, CDC27, TRIAP1, SSRP1, MIS12, SRSF11, SLC25A26, STX18,
PRELID3B, RRP1, ACTR3, ST20-MTHFS, KIF23, MRPS18A, MCM3, PCID2, DHX33, CMTR1, RPS23, CSTF3, LETM1, PPIL2, BCS1L, TMX2, RPS15, CWC22, CDIN1, WDR46, MCM4, MAD2L2, ACTR2, DNAJA3, POLR2I,
POTEG, DIS3, CTCF, NDC1, AHCY, TWNK, SARS1, SS18L2, TXNL4A, COG4, KDM8, TEDC2, MRPL30, UQCRC1, MRPL10, NDUFB10, PPP2R1A, PSMG1, RPUSD4, KARS1, MRPS18C, PPP1R12A, E4F1, PPWD1, COPS6,
ISCA2, DBF4, ATP5PB, UBA52, DDX56, PNO1, CHMP6, MRPS18B, PSMA1, GPN2, HEATR3, XRN1, CHORDC1, SRSF6, DYNC1I2, ELP2, TPT1, ARPC4, MRPL34, CPSF4, CSNK1A1, CSNK2B, EIF4A1, CARS1, DDB1,
DNM1L, RIF1, POP7, TRAPPC3, MRPS12, USP14, USPL1, ATP6V1H, UBE3D, DHX36, UQCR10, PKM, SNRNP35, FXN, SACM1L, MRPL42, NAA38, MASTL, CHERP, SLC39A10, WARS2, CINP, RRP7A, PGP, HEMK2,
NUDT21, AP2A1, SF3A1, BANF1, ATF4, PCBP1, DDX5, PCDHGA4, GTF2H3, NIPBL, KIF11, CFAP20, GTF2B, MTHFD1, CDC123, SDAD1, SF3A3, ELP5, UTP20, MRPS24, ACTG1, HMGA1, NOP9, QARS1, SARS2,
DDX6, BRF2, RPL18A, RAD51, RRM1, SCAP, RPS25, DPAGT1, CENATAC, GTF3C6, GABPA, RNGTT, DOLK, EXOSC5, ATP5F1B, TRA2B, MRPS16, NCAPH, TUBGCP6, RPL5, EIF1, NXF1, PPP6C, ANAPC10, POLR2H,
TLCD1, SMNDC1, POLE4, EP400, SRRM2, WEE1, KIN, TRAIP, SMC5, CEBPZ, RTF1, TSG101, COX15, MRPL36, DYNC1H1, TIMM29, PPRC1, ELOA3BP, SFSWAP, PGD, DIMT1, NSUN4, MED4, SNRNP200, PSMB2,
THAP12, HSPE1, DENR, TTF1, MEPCE, WASF2, AURKA, RPE, EIF2B1, AP2M1, CDT1, UBA2, COPB1, TRAPPC4, KAT7, INTS13, TMED2, CENPL, PFDN2, RRS1, DAP3, FTSJ3, RPS3A, ZNF830, DCPS,
SNF8, INTS2, PNKP, TRIR, ZBTB17, BRD4, SRP19, TARS2, TRNT1, HECTD1, TRIM28, MED20, SUMO2, PRPF31, CTU2, NDUFS5, SEC61B, PMPCB, PSMA4, CDK9, NAPA, FKBPL, HSPA9, MED9, RNASEK,
NAA15, CDK1, MAP2K1, POLR2B, SLC25A3, COA5, CDK2, GTF3C5, DIDO1, PGAM1, NUP62, PPP1CB, VPS29, PSMC2, CTNNBL1, PYROXD1, TFRC, LAMTOR3, NUP43, MZT1, DPH6, RPL29, EWSR1, DHX38, RPL28,
KANSL1, LTO1, SPOUT1, EEF2, ATL2, EIF5B, TRMT61A, CENPN, CKAP5, COX5A, MTERF4, PEDS1, AAMP, DDX59, MRPS28, RBM18, INCENP, VPS72, SDHAF2, HSPD1, MRPL54, SPCS3, THOC3, DPH3, CCDC59,
PRPF3, ZCCHC9, SEC61G, MED17, GUK1, RPF1, THG1L, TIMM23, EIF5A, CEP85, EEF1G, KANSL3, POLR2J, EIF4G2, COX6C, MDN1, IL1B, HNRNPM, NGDN, NOC4L, RPS27, BRAT1, IDI1, SF3B6, ADSL,
EXOSC4, PPP1R8, MED6, ELOF1, EXOC7, HNRNPF, SRCAP, TNPO3, SRRT, WDR4, DHPS, NCAPG2, MCM2, ATR, FBXO5, MRPS10, EXOSC7, LRPPRC, BRI3, UQCRQ, TAMM41, SNAPC5, KTI12, WDR25, NUF2,
MZF1, POLE3, GPS1, ICE1, CENPC, CEP192, TRMT6, ABCE1, EIF2B3, BYSL, PTCD3, ATP1A1, EBNA1BP2, JMJD6, YBX1, H3C13, TOMM20, NUMA1, SYS1, GPATCH4, MRPL12, COPS3, COMMD3, TUBA1B, NEDD1,
USP5, MRPL21, CFAP410, DARS2, DDX55, SAP130, PUS7, CDC5L, NSMCE2, STRAP, CXXC1, RBBP5, TMEM258, ACTR10, DDX47, PPIL4, PPM1G, INTS15, NUBP1, PISD, FUS, CCND1, METTL16, SYNCRIP, NUP155,
NUP160, CCT6A, COQ2, SRPRA, MTRNR2L1, SNIP1, XRCC5, KAT5, TIMM10, TPR, ARPC3, VMP1, HSP90B1, MTG2, USP39, DDOST, TTI2, PAPOLA, NFYB, KIF2C, PSME3, RPLP1, RPL14, POLE, FDX2,
GTF2E2, OIP5, TAF13, PPP2R3C, SF3B3, PRC1, EFTUD2, ESS2, PABPC1, NPM1, RPL10A, GEMIN2, TDP2, ATP6V1G1, RPAIN, ETF1, CCNH, RPTOR, PIGW, PSMD3, NOP14, KATNB1, MNAT1, SMC3, CDAN1,
MAT2A, RPS26, TAF2, SREK1, RPS9, PSMD4, ELOC, SOX10, EED, UBA5, EIF3H, DNAAF10, SGO1, EAPP, BUB1B, PITRM1, ARPC2, HAUS8, CDK12, NOL11, H2AC13, MTIF2, COG1, GGPS1, DGCR8,
LSM4, AURKB, SEM1, MRPS23, RPL17, ZNF84, MRPS25, CENPK, SDHC, ZFR, PSMG3, PFN1, ADAT3, OLA1, USP7, FCF1, MRPL41, SAP30BP, MARS1, H2AZ1, TAF1C, ARCN1, USP37, POLR2F, UQCRFS1,
WDR24, GTF3A, COQ4, RPN2, DDX18, DDX42, PIK3R2, HIKESHI, METTL3, WRAP53, TSEN2, MRPL4, EEF1B2, HSPA14, H2AC12, SASS6, RNASEH2B, SNRPB, FARS2, TCOF1, RFC2, MED11, ATP6V0B, NPIPA5, GINS2,
NARS1, ATP5PO, GET3, TKT, TSLIG3B, NMT1, PRELID1, TAF1D, ATP5ME, TXN, DDX46, RBM42, WBP11, ZNHIT6, AMD1, FLCN, CYCS, SETD1A, METTL17, RRP15, ABCF1, ANAPC11, TAF12, NHP2, TTK,
RRAGC, NSA2, EIF2S2, DTL, AKIRIN2, TUBGCP3, SF3A2, MYBBP1A, KMT2A, H2AC20, DDX52, ZNF574, MRPL49, POLRMT, SCFD1, XRCC2, NDUFA13, TAF3, GARS1, NDUFAB1, NXT1, DHX16, MRPL3, MFN2, TADA3,
UTP15, CACTIN, RBFA, MRPS7, LIN52, PPP1R2, DDI2, SUPT4H1, NSF, HNRNPDL, PRPF39, TEX10, PPA2, DNAJC11, CA5A, VEZT, PSMA2, PAM16, CNPY2, ESPL1, MALSU1, TANGO6, YEATS2, SNRNP48, NUTM2A,
ALG11, MRPS14, TICAM2, TAF10, ATXN7L3, MESD, CCT3, OGDH, NPC1, H3C14, SUGP1, SRFBP1, NCBP2, OGA, DYNLRB1, SRP72, DDX19A, NAPG, GPX4, VPS51, ZPR1, CIP2A, POLR2A, THOC1, PREB,
MRPL13, VPS33A, QRSL1, WWTR1, PPP1R15B, DNAJC9, MLX, RPN1, PSMC1, DCTN3, BDP1, RPP40, UBB, PSMB6, IK, ZSWIM8, TRIP13, GART, SOHLH2, PDCD2L, USP17L5, FASN, TARDBP, MED31, MMS22L,
TBCA, PIK3C3, KIF18B, EXOSC9, TOP1MT, MTREX, ALG1, PRAMEF14, ASF1B, BRAF, PPIH, PRPF18, NCAPD3, YEATS4, POLR2G, SF3B2, CRNKL1, IST1, RPS7, STIL, COPS8, REXO1, CHTF8, TIMM13, PWP1,
GEMIN6, UBIAD1, ZNG1E, PDCD5, CCDC12, TIPIN, SAMD4B, MRPS11, COA3, EXOSC3, COPE, SGF29, STN1, CEP152, SAP18, AHSA1, NAF1, GTPBP8, NCKAP1, TBCD, DNAJB12, PSMG2, SMG6, PSTK, RTF2,
RBM14-RBM4, VCL, KRR1, THOC5, SNAP23, PMM2, GADD45GIP1, ADO, RTEL1, EIF4G1, FAU, CLP1, CPSF6, COG2, SMN2, MRPS2, GEMIN4, MED7, ORC5, SETD1B, ZZZ3, RABGGTA, CENPH, UBE2Q1, SIN3A,
CMTR2, GATC, VPS45, FDXR, RMI1, NELFA, E2F3, TRIM6-TRIM34, ELAC2, DNTTIP2, PPM1D, DYNLL1, LAMTOR5, XRCC3, POLR2J3, ZBTB35, GSPT1, DDX51, TAF11, CHMP4B, SH2B1, MRPL20, FASTKD5, SMARCB1, CSE1L,
ERCC2, GTF2H4, ZNF143, RPS27A, UTP25, TACC3, SLC16A1, WDR73, KHSRP, TEN1, SEC62, NELFE, SART1, HAUS5, RBM8A, AGO1, KHDRBS1, GLMN, SLC39A7, CEP57, NOL9, RAB26, MGAT2, NUDT16L1, BRCA1,
DNAJB6, PFDN1, MRPL22, SMG7, PSMD6, EIF3E, CDC37, MIPEP, UBE2S, CRLS1, TAF5, BSG, DCTN6, PRP4K, ADPRS, PLEKHG2, PSMD11, U2SURP, MVK, COPG1, AHCTF1, ANKLE2, TSLIG2, YJU2B, NUBP2,
NDUFAF3, EXOSC1, RPL36AL, COX17, NEMF, ATIC, MRPL19, IPO7, SKA3, DUS3L, CCNK, BLTP2, CUL1, GTF3C2, TIMM50, CWC25, PDCL3, RPS17, NOP53, ZNF236, TTC27, METAP1, PHF5A, DPY30, YTHDF2,
BUB1, GGT1, LAMTOR2, EIF3G, COL6A1, EIF3M, ACTB, NUP88, CAMLG, POLG, BCLAF1, ANAPC15, PTRH2, UROD, UPK1A, CCDC86, GTF2A1, LIG4, SAFB2, TRAPPC11, SEC63, SPEN, GET4, LSM10, ERAL1,
CTPS1, ASNS, CFL1, IGSF3, SNRPD2, CERS1, USP22, UBE2L3, SEMA6B, GCN1, ACACA, RTRAF, SRP14, RPL23A, CRKL, PROCA1, NR2C2AP, PMF1, CLTC, THAP11, PLK4, TMA7, LCE3D, DSCC1, OR4F16,
AKIRIN1, RAB3GAP1, FANCM, RAD1, ELL, SDHA, CDC73, FANCL, PUS3, KIF2A, MRPL16, H2AX, PNN, PRMT5, TADA2A, POP1, PPP1CC, SDHB, ARID1A, POMP, PARN, COG3, AFG3L2, MRPL45, ITPK1,
TIMM44, NDUFS8, NAT10, POTEF, INTS1, TRMT10C, PPAT, MTRNR2L3, CIT, EIF3F, METAP2, RHOA, SLU7, ATP6V1A, LSM3, RIOK2, CCSER1, RCC1L, COX10, HARS2, THOC7, POM121, ZNF407, TEKT2, DR1,
GGTLC1, NUDT4, HTRA2, PINX1, STRIP1, SP1, CHD1, HIRA, APRT, ACTR1A, CRBN, MOCS3, HASPIN, MRTO4, INO80B, DDX39B, MED10, SPNS1, RPS19BP1, SEC13, UPF2, MRPL32, SLC3A2, NUDCD2, NRBP1,
MED26, DNAJC2, RAB1B, HNRNPD, COQ5, GDAP2, FNBP4, HS6ST1, CPSF1, EIF3L, DCTN2, SKA2, IMPDH2, VDAC2, BLID, WARS1, TUBA1C, EIF3K, YRDC, LENG1, ATP13A1, BET1, C11orf58, AFG2B, DCLRE1B,
GLMP, NUP133, RNF4, DNAJC8, ENTR1, TUBGCP5, PFAS, ZNF665, YBEY, SLFNL1, ENY2, TFB1M, POLR1D, H4C9, OSBP, CLPB, TPRKB, ELP4, CIRSR, ILK, MSL2, HMGCR, SMPD3, PCSK7, COX4I1,
ZNF721, TUFM, REX1BD, AARS1, C3orf38, PLRG1, TYMS, SP2, ZWILCH, CDS2, FAM86B2, SNX17, ALG14, LIN54, FDX1, UNC119, HID1, C17orf58, VPS35, CEP43, COPS2, MTA2, NOTCH2NLA, ANKRD20A1, TSFM,
EXOC8, CNOT3, MYL12B, PCDHA1, CYFIP1, GLRX5, TARS1, MRPS34, CCAR1, H3C3, EARS2, ARHGDIA, RNF168, PARS2, MRPL27, LCE1A, ZNF513, EMC7, MBTD1, GOLGA2, FOXM1, H4C11, UQCRC2, LIAS, PIGS,
MRPS35, SPRTN, ARL10, TFDP1, SAMM50, SRSF4, SINHCAF, NKTR, PCYT1A, ARGLU1, ATP5F1D, GFM2, POM121C, AIP, VPS54, MRPL33, ANKRD42, TFB2M, PDAP1, NOLC1, BOP1, DDX28, RAD50, SPG21, DHX35,
RAD51B, TOMM40, FOXRED1, KRTAP9-2, RCL1, MPV17L2, KIRREL2, MYBL2, FAM124B, STT3B, GATAD2A, CWF19L2, UBE2C, MRPL48, SPRR2B, FIP1L1, TLE2, MED19, RAB43, LINC03124, GGTLC2, H2AC7, SYTL1, CALM3, EIF1AD,
PUM3, CTR9, ZNF532, P2RX7, ZNHIT2, MRGBP, THAP7, CALHM2, DNAJC21, MAP3K11, MRPS22, RPSA, LAMTOR4, SARNP, COG5, NFYA, CLCNKA, MRPL46, PTK2, TSSK4, ARHGAP11A, JUNB, CA11, BCL7B, MRPL43,
ITGAV, NDUFB4, XPO1, COG8, POLG2, RPS6, EFR3A, NDUFB9, TCFL5, SETD2, FOXD4L4, MTPAP, CARD14, METTL2B, EMC2, TMEM259, RPAP3, TELO2, SRBD1, ESCO2, SNAPC4, TTC14, SCO1, MCM10, URB2,
NUP98, KRTAP10-6, TRUB2, UMPS, GMPS, PPP4R3A, NOC2L, ZNRF3, MEAF6, RFWD3, FH, RTKN2, GMFG, ERBB3, PPDPF, MCMBP, TXN2, SELENOH, OXA1L, PPP4R2, XPO7, AHCYL1, PPP1R13L, CNBP, CCNL1,
DSN1, WAC, H2AC15, USP1, C1orf56, SNRPA, ZW10, FAM174C, NUDCD3, DOT1L, IGF1R, PDE4DIP, DIRAS3, MIMS1, USB1, SCYL1, CDK11A, NASP, RAB7A, GEN1, HOXD13, PNPT1, SBDS, TAF7, CDK6,
SLIRP, MAZ, PRORP, TOPBP1, TMCO6, FUT8, ING3, ATAD3A, TUBD1, INTS4, ATG9A, ZMAT2, SSBP1, PPP1R7, NDUFV1, TUBG2, SIPA1, ZNF552, CIRBP, CYP4B1, NDUFAF1, ST13, WASHC2C, ZRANB1, RAB18,
WDR38, FADS1, DDX17, GLT8D1, SNAI1, PET100, KPNA2, GALR3, POLQ, RUMY1, SYVN1, MAU2, RRP12, KCMF1, STOML2, WDR90, NGRN, PTPRM, PUSL1, SDE2, NDUFS7, CEP55, MCAT, METTL5, CEP295,
BCAS3, PMVK, NOL10, PCDHB3, NUP107, DCTN4, DICER1, TOR2A, HSP90AB1, MTFMT, MRPL50, MINDY1, SCNM1, NOCT, ZC3HC1, GSTP1, PCDHA8, LUC7L3, PPP1R35, IRS2, PRUNE1, LYRM4, MRPL52, COX7C, TIMMDC1,
HNRNPUL2, TTC28, H2BC4, MARCHF9, CLK2, RBM22, TM9SF1, CCRL2, COX16, ANLN, YJU2, RAB10, TXNL4B, LIPT1, NPY4R, TTC4, MRPL51, STX5, B3GAT3, EPC2, ERBB4, TMEM240, POP4, JMJD8, PHF12,
DNAJA1, EXOC3, ADAMTSL4, MATCAP1, CYP4F2, TTF2, EFNA3, CLPX, HAPSTR1, GNAT1, VPS26C, BMP10, IFITM3, DRC5, RIC1, CHMP1A, TRAPPC5, EPRS1, HSF1, UBE2J2, LRRC2, TIRAP, MAP3K7CL, HNRNPA2B1, SNAPC1,
TSR3, SRPRB, SNAPC3, RBSN, SMARCD1, SYNPO2L, TCEA2, ELF2, RPL17-C18orf32, MCPH1, NDUFS3, PLPP2, TMEM53, PPP2R5D, ZC3H4, GAK, MTCH2, TRIM74, BCCIP, FUBP1, CCAR2, RAB6C, NUFIP1, PEX10, CYB5B,
COX8A, BLM, TMEM179B, USP36, UFM1, BSCL2, RAC1, MMD, GRAP, XRN2, KRTAP5-11, EPS8L2, KIF14, ACTR8, NDUFA6, NDUFAF7, IREB2, RFX5, GMNN, KLF16, ATP5MGL, LGALS9B, RNF144B, RIOK3, NUDC,
LYSET, PRR34, HIGD1B, UBE2L6, FBXL12, NUFIP2, ACADVL, MPP2, MAP2K3, SLC2A8, MED15, HNRNPR, ANKRD52, SMARCD2, SLC25A28, FRG2, INTS5, CIMIP2A, GPHRA, NACC1, BPNT1, DDX1, KDELR2, PCGF1, UFL1,
RELA, CDH2, IER5L, POLR1G, BCL2L2-PABPN1, LRRC59, QRICH1, DAXX, STAM, CACNG1, ATG14, NSMCE4A, IWS1, VPS18, PPP2R5B, SIRT4, ZNF705G, TAX1BP3, NDUFAF5, MOGS, AARS2, BEST4, MYLIP, PCNX3, PIK3R4,
UBXN1, INKA2, DUSP12, RAB24, ENDOG, PRDX2, LCN12, NOSIP, KAAG1, HNRNPAB, SMIM5, ALG10B, PABIR1, TMEM79, PHPT1, XPNPEP3, ST20, PLEKHJ1, INPP5K, IPO11, MTO1, KRT17, TMEM38A, CENPA, NOPCHAP1,
TMEM242, P2RY11, ISCU, PLOD3, DDX54, H3C2, MATR3, FTL, LYZL6, ZCCHC7, CLCC1, PDE4C, EXOC4, ANKRD40, CHD4, MAP3K7, CCNL2, ZNF506, CLDN9, HOXB6, COQ6, GPR61, MTERF3, UNC45A, CBLL1,
PGK2, NDE1, GTF2H2C, PFKP, NUP58, TMEM106A, NDUFB5, HOXA11, AP3B1, ITGA5, NETO2, SRP68, DLST, MRM1, TRAPPC10, STX4, GEMIN7, SPHK2, EIF4H, CS, FOXD4L6, ZNF207, AQP7, RSPH6A, SIVA1

Screen: Cell-essential genes in A-375
The 33 cell line GeCKOv2 dataset from PMID:27260156 was re-analysed using the CERES method in PMID:29083409 and this CERES dataset was loaded into ORCS. To identify gene hits at an FDR < 0.05, ORCS estimated FDRs for the CERES GeCKOv2 dataset using customized gold-standard positive and negative sets of genes. The custom positive set included genes essential in at least 90% of cell lines in both the CERES Avana dataset (PMID:29083409) and the 10 cell lines included in Bertomeu et al. (PMID:29038160). The custom negative set included genes essential in zero cell lines from one of the two datasets and in <=10% of the other dataset. Genes scoring among the top 1,500 in >10% and at least two cell lines in either of the following three studies were further filtered from the negative set: PMID:27260156, PMID:27760321, PMID:28162770.
Cells: A-375 (Melanoma Cell Line)
Setup: Timecourse, 21 Days
Phenotype: cell proliferation
